Set: Albendazole
Species: Homo sapiens
Database: Enrichr library LINCS L1000 Chem Pert Consensus Sigs
Set type: genes differentially expressed after treatment with a drug or compound
Resource: https://maayanlab.cloud/sigcom-lincs/#/Download

Up-regulated or higher (242):
MAPKAPK2, CKB, ACTC1, CDC20, CAV1, CD151, PMP22, RUVBL2, TGFBI, ZNF83, KIF5B, CXCL13, TRIP6, PODXL, AURKA, ACTN1, KIF20A, GPM6A, EGFR, MET, KRT14, NEFH, PHLDA2, PRPF31, MAGEA6,
NXN, ANPEP, IL32, CD320, PWP1, DST, MYOF, CXCL3, OGFOD3, ABCG1, MYO7A, MED1, TNFRSF12A, EIF3B, TPSAB1, PRMT1, RPIA, NES, RALGDS, FLNA, C1QB, CHST2, ZIC1, MRPL2, RRP15,
LSM7, CLASRP, DEGS1, BIRC5, CFTR, UCK2, SNX10, ACTN4, PXN, MKNK1, COL9A2, MAOB, FASTKD1, COL4A6, DLC1, LMO4, UBE3C, EIF4G1, KRT18, PFKP, HMG20B, CAPN2, FBN2, KLK10, PLCB3,
GRIA2, CLUH, EML3, GALNT2, ACSL1, TGM2, BAG2, TPSB2, STAP1, DUSP14, PRPF19, REXO2, PTPN2, KLK11, CD53, CST7, GZMA, CLSTN1, PRF1, COL18A1, MT1E, KIF14, EMP3, PLA2G2A, MAGEA3,
KLK2, F13A1, LAMA4, KRT1, LARS2, SDC3, MXRA7, NMU, JMJD6, TGFB1, COL4A1, PDLIM7, CD177, SNED1, SERPING1, SACM1L, PAK4, MICAL3, ESF1, DDX10, MRPL19, RUBCNL, P3H2, COTL1, JADE2,
ITGA6, ZNF146, EXT1, CUL1, HOXB6, MEX3D, UBE2S, GAL, CDA, COCH, LAMB1, MAP3K4, CHCHD3, STEAP3, ADORA2B, SNRNP70, RBPJ, SFRP1, TIMM9, KAZN, ITGA3, SERTAD2, ARL4A, FOSL1, PRKAG2,
BASP1, NETO2, HSPB8, CHST11, FGF9, DMAC2, FLNC, NELL2, MYH3, CA12, KRT17, MYO10, TCTA, NCOR2, IRAK1, UTP20, TIMP1, TNC, SMYD2, TAX1BP3, TRAPPC3, SSX1, PRKCA, MARK4, GSPT1,
PLK1, SLC1A3, CCDC86, TIMM13, ITGB2, SMTN, KPNA2, MAP4K5, AKT1, PIEZO1, BOP1, NDST1, NSMF, COL4A2, MACF1, CD14, LRRC59, MICALL1, SMARCA4, USP7, NPM3, CXCL1, ALOX5AP, DROSHA, ANGPT1,
RHOA, DUS1L, ABCC10, ST6GAL1, ASCC3, FAM3C, ACACA, CPSF4, TSEN2, C1QA, DDX39A, SDC2, NOTCH1, SLC26A2, KCNN4, HOXB2, IL2RB, FSTL1, CHI3L1, SATB2, CHERP, TMEM158, TARBP1, GZMB, NAA15,
S100A2, EXOC7, KANK2, INHBB, RND3, GNA11, NVL, AHNAK, GAS2L1, ARID1A, AXL, COL4A5, KLK3, SCRIB, OSBPL10, ECI2, OSBPL3

Down-regulated or lower (242):
KRT19, GCHFR, EIF5A, DACT1, TP53, HHEX, ANG, MGAM, AKR1C3, YPEL5, INSIG1, PPP1R3C, IFI6, PSAP, VCAM1, SPINT2, TSPAN13, ZNF721, ASCL1, PDE1A, HNRNPA1, OAS1, HOXA5, CMPK1, FGFR3,
ARMCX1, CADM1, AKR1C1, FHL1, MDK, SH3YL1, THBS2, CCNE2, TOB1, CYP1B1, MAGED1, KYNU, LUM, ELF1, ZFPM2, CDC37L1, PFDN5, AHCY, NDN, MGP, HSPA6, S100P, TM4SF4, ROBO1, FANCI,
ASAH1, RFC5, CDKN1B, ACKR3, SST, ADGRG6, MORC4, KCNJ15, GPR137B, KCNE4, MUC5AC, CRIP1, TMEM243, PSCA, MSMO1, DEPP1, BACE2, AHR, RAD51AP1, MARCKS, ITM2C, CHAC1, MLF1, ATP6V1G1, COL11A1,
TUFT1, CEACAM5, TSC22D3, TSPAN8, SKAP2, RBBP4, NUSAP1, RPS4Y1, CTSK, TCEAL9, TMEM38B, LMBRD1, GREM1, CDK1, RBM39, SLC2A10, SCD, ARHGAP32, FABP4, AZIN1, ERGIC3, FKBP14, HSPH1, DNAJB1, VAT1,
KRT13, AGR2, TMED10, KLF2, RNF128, CPS1, DNAJB9, ECM2, NET1, SLC16A4, AKR1B10, KCNJ16, TOP2A, HSD17B7, PLSCR1, ANKRD46, CNOT9, CYB5A, PLCXD1, LYZ, TMEM50B, GSTM3, IFIT1, GNG11, MMD,
SPARC, MTHFD2, DDIT3, GINS1, TSPYL5, ATF3, FOSB, COL10A1, MARCKSL1, UGT2B28, HELLS, ATP8B1, IDH1, GPX2, TXNDC9, ASPN, CYBA, SLC38A2, ATP5MC2, CSTA, TOPBP1, CYP4B1, NGRN, MN1, SGCE,
HERPUD1, ANXA10, GATM, RRAGD, HACD3, GSTZ1, IFI44, UBE2A, TMEM45A, BBX, PDGFRL, GNPDA1, CLINT1, CXCL12, ALDOA, PHGDH, ZSCAN18, UBQLN2, P4HA1, TBC1D15, LAMP5, SERPINB5, UCP2, ZHX2, HBB,
IL1R1, ALDH2, TNFRSF11B, TMEM97, TMEM47, TF, BHLHE41, VPS35, STX7, GPNMB, AKR1C2, HSPA1A, PDCD4, ADM, STAT1, CD200, UBR7, TM9SF2, TCEAL2, RRM2, PSME1, EBP, ACAT2, CHEK2, SQLE,
CDCA4, ADH1B, FADS1, SPINK1, IDI1, DNAJB4, SSPN, FXYD3, SLC17A3, CPE, TCIM, PCK2, QPCT, SSR4, ALDH3A1, GCH1, BEX4, OAT, ADD3, CEACAM6, LXN, DDIT4, ACTA2, IFNGR1, NQO1,
EAPP, DTL, OMD, EPCAM, MX1, ADIRF, ZNF423, UBE2C, CRABP1, GAS1, CEP57, DNAJC12, RADX, DCN, FDFT1, IDH2, HADH
